# LJP005 PC3 24H-LDN-193189-10

Organism: Homo sapiens
Source: Enrichr library LINCS L1000 Chem Pert
Set type: genes differentially expressed after treatment with a drug or compound
Resource: https://clue.io/

Up-regulated or higher (162):
ABHD4, AKAP8L, ARID5B, ARMCX1, ATF3, ATP6V1C1, AVPI1, BIRC3, BMP2, BRD4, BTG3, C4BPA, CBLB, CCL20, CCNL1, CD55, CDKN1A, CEBPB, CEBPD, CHD1, CHIC2, CHMP1B, CITED2, CPB1, CRISPLD2,
CSNK1E, CXCL1, CXCL2, CXCL3, CXCL8, DCLK1, DDIT3, DENND5A, DLK1, DLX2, DLX5, DNTTIP2, DUSP1, DUSP14, DUSP5, DYRK3, EDN1, EFNA1, EMX2, FOSB, FOSL2, FOXO1, FZD10, GAB2, GABARAPL1,
GADD45A, GADD45B, H1-0, HMOX1, HSPA1A, HSPB8, ICAM1, ICAM2, IER5, IFI27, IFITM1, IFRD1, IL32, IL6, IL6R, IRF7, IRF9, IRS2, ISG20, JMJD6, JOSD1, JUNB, JUND, KCNK1, KDM6A,
KLF4, KLF6, KLHL21, KLK5, KRT6B, LDLR, LMO3, LOC388796, MAFF, MAFG, MAX, MCL1, MFAP5, MGRN1, MIR22HG, MMP19, MT1M, NAMPT, NEAT1, NEFM, NFATC1, NFKBIA, NPC1, NR4A2, NUP58,
NUP98, NUPR1, OSER1, OXSR1, P3H2, PEG3, PELI1, PELI2, PGGHG, PLK2, PMAIP1, POLR1D, PPP1R15A, PTBP2, PTGS2, RAB11FIP2, RALA, RB1CC1, RCBTB2, RELB, RHOB, RIOK3, RIT1, RNASE1, RND3,
RRAD, RRAGC, RYBP, SAT1, SERPINB2, SFTPA2, SFTPB, SIGLEC1, SIK1, SIK3, SLC19A2, SLC2A3, SLC31A2, SLC39A8, SLC3A2, SLC7A11, SLPI, SOD2, SPHK1, SQSTM1, STAB1, STAT3, STC2, TAF1D, TEX10,
TNFAIP3, TNIP1, TP53BP2, TSPAN7, TUFT1, UTP14A, WSB1, WTAP, YRDC, ZFAND5, ZFP36, ZNF281

Down-regulated or lower (174):
ACOX2, ACP6, ACSM3, ADD3, ADI1, AGR2, ALCAM, ALDH1A3, ALDH7A1, ALOX5, ANPEP, ANXA4, ASRGL1, AZGP1, BACE2, BCHE, BIRC5, BUB1, CA12, CADPS2, CALM1, CALR, CAMK2N1, CAPG, CAT,
CAV1, CCNA2, CCNG1, CCR2, CD38, CD99, CDK19, CDKN3, CEP55, CFH, CFI, CLIC4, CPD, CRELD2, CRTAP, CRYBG1, CRYZ, CSTA, CTSH, DDB2, DLGAP5, DPYSL2, DPYSL3, DST, EDEM1,
EHBP1, ENPP2, EPB41L2, ERAP2, EREG, ETV1, F2R, FBP1, FUT8, FXYD3, GALNT12, GALNT7, GLG1, GMDS, GPSM2, HMGCS2, HMMR, HOXA10, HOXB7, HPGD, HSP90B1, ICMT, IDH1, IGFBP7, IL1B,
ITGA6, ITGB5, JADE2, KCNJ15, KCNN4, KDELR2, KIF20A, KRCC1, KRT19, LAMA3, LAMB1, LGALS1, LGALS3, LOXL1, LTBP1, LYZ, MANSC1, MKI67, MLPH, MMP1, MYOF, NEBL, NEK2, NES, NIPSNAP1,
NNT, NPY1R, NR2F1, NREP, NRP1, NT5E, NTS, P4HB, PADI3, PBK, PBX1, PCYOX1, PDIA4, PERP, PFKL, PGK1, PLAU, PLBD1, PLK1, PODXL, PPP3CA, PRSS23, PSCA, RARRES1, RGS2,
RNASE4, S100A4, S100P, SDC1, SEL1L3, SEMA5A, SERPINB6, SERPINE1, SERPINE2, SLC16A3, SLC2A10, SLC37A4, SLC3A1, SORD, SORL1, SPARC, SPATS2L, SPDEF, SPOCK1, ST6GAL1, STEAP1, STEAP3, SULF1, TARP, TCN1,
TFF1, TGFBR2, TIA1, TM9SF3, TMEM158, TMEM47, TMPO, TMX4, TOP2A, TPD52, TRIB2, TSPAN1, TSPAN13, TSPAN6, TSPAN8, TTC3, TWF1, TWF2, TXNIP, UGT2B28, UPK1B, VOPP1, WWTR1, ZBTB38
